CRCGN009_HEPG2_24H:E20
Homo sapiens, Harmonizome dataset Carcinogenome Chemical Perturbation Carcinogenicity Signatures

michler's ketone 19.8 um perturbation at 24 h in HEPG2 (Carcinogenome)

Set type: small molecule perturbation
Association: gene-small molecule perturbation associations by differential expression of gene following small molecule perturbation
Measurement: gene expression by L1000 assay

Increased expression (81):
CDPF1, CEBPD, IKBKE, H2BC12, NOTCH1, PPP1R13B, MEST, RFNG, CIAO3, HERC6, SMIM40, RAI14, RELB, LYN, INPP4B, STIMATE, H2BC21, PLA2G4A, UBQLN2, BLCAP, UBE2L6, ZFP36, LCN2, LPAR2, HTATSF1,
PPARG, RAB21, GNAI1, CPSF4, CCNA1, PRR15L, BUB1B, NVL, HGS, MAST2, CTSD, TESK1, PRSS12, TBC1D31, TENT4A, NUAK1, FAIM, SNCAIP, MRPL37, KATNIP, SNX7, GATA3, DNAJB2, DDX10, TERF2IP,
PIK3CA, PTK2, GRB7, HDGFL3, GADD45A, FUT1, RPGR, MAPKAPK5, BPHL, IFNAR1, AMDHD2, MAP3K11, STUB1, ELAC2, MVP, EPN3, COA7, WDR45B, ZNF804A, MAP1S, PTPRR, MEIS2, DHX16, PTPRK, KCNA2,
MEAK7, CACNA2D1, DYRK3, PLP2, EDN1, FRS2

Decreased expression (70):
- LDHD (lactate dehydrogenase D)
- RPS4Y1 (ribosomal protein S4 Y-linked 1)
- HERPUD1 (homocysteine inducible ER protein with ubiquitin like domain 1)
- PLEKHJ1 (pleckstrin homology domain containing J1)
- MELK (maternal embryonic leucine zipper kinase)
- TOP2A (DNA topoisomerase II alpha)
- ZNF586 (zinc finger protein 586)
- PCK2 (phosphoenolpyruvate carboxykinase 2, mitochondrial)
- CDK1 (cyclin dependent kinase 1)
- AURKB (aurora kinase B)
- DNM1L (dynamin 1L)
- UBE2C (ubiquitin conjugating enzyme E2 C)
- ZW10 (zw10 kinetochore protein)
- PGM1 (phosphoglucomutase 1)
- CNDP2 (carnosine dipeptidase 2)
- HMGA2 (high mobility group AT-hook 2)
- CD320 (CD320 molecule)
- MRPS16 (mitochondrial ribosomal protein S16)
- PCNA (proliferating cell nuclear antigen)
- CDC25B (cell division cycle 25B)
- NRIP1 (nuclear receptor interacting protein 1)
- CASP7 (caspase 7)
- TRIB3 (tribbles pseudokinase 3)
- SLC7A5 (solute carrier family 7 member 5)
- NNT (nicotinamide nucleotide transhydrogenase)
- TM9SF2 (transmembrane 9 superfamily member 2)
- GLOD4 (glyoxalase domain containing 4)
- LSM5 (LSM5 homolog, U6 small nuclear RNA and mRNA degradation associated)
- FIS1 (fission, mitochondrial 1)
- MYC (MYC proto-oncogene, bHLH transcription factor)
- SLC5A6 (solute carrier family 5 member 6)
- DHRS7 (dehydrogenase/reductase 7)
- POLR2I (RNA polymerase II subunit I)
- P4HA2 (prolyl 4-hydroxylase subunit alpha 2)
- CDK4 (cyclin dependent kinase 4)
- DNAJA3 (DnaJ heat shock protein family (Hsp40) member A3)
- HEATR1 (HEAT repeat containing 1)
- ALDOC (aldolase, fructose-bisphosphate C)
- PRPF4 (pre-mRNA splicing tri-snRNP complex factor PRPF4)
- RFC2 (replication factor C subunit 2)
- TLCD3A (TLC domain containing 3A)
- MAPK13 (mitogen-activated protein kinase 13)
- AKR7A2 (aldo-keto reductase family 7 member A2)
- GALE (UDP-galactose-4-epimerase)
- FBXO7 (F-box protein 7)
- BNIP3 (BCL2 interacting protein 3)
- PSMG1 (proteasome assembly chaperone 1)
- CELF2 (CUGBP Elav-like family member 2)
- CDKN1B (cyclin dependent kinase inhibitor 1B)
- SLC2A6 (solute carrier family 2 member 6)
- GNAS (GNAS complex locus)
- SUV39H1 (SUV39H1 histone lysine methyltransferase)
- CLTC (clathrin heavy chain)
- TSPAN13 (tetraspanin 13)
- NPR2 (natriuretic peptide receptor 2)
- G3BP1 (G3BP stress granule assembly factor 1)
- SLC37A4 (solute carrier family 37 member 4)
- NDUFA1 (NADH:ubiquinone oxidoreductase subunit A1)
- NDUFA7 (NADH:ubiquinone oxidoreductase subunit A7)
- NPC1 (NPC intracellular cholesterol transporter 1)
- EDEM1 (ER degradation enhancing alpha-mannosidase like protein 1)
- TMED10 (transmembrane p24 trafficking protein 10)
- SEC61G (SEC61 translocon subunit gamma)
- COX17 (cytochrome c oxidase copper chaperone COX17)
- COPZ1 (coat protein complex I subunit zeta 1)
- NDUFA3 (NADH:ubiquinone oxidoreductase subunit A3)
- PHGDH (phosphoglycerate dehydrogenase)
- PTBP3 (polypyrimidine tract binding protein 3)
- ZNF562 (zinc finger protein 562)
- CDK2 (cyclin dependent kinase 2)
